BRD-A26002865_V4877_A549_24.0_h_10.0_um
Homo sapiens, Harmonizome dataset LINCS L1000 CMAP Signatures of Differentially Expressed Genes for Small Molecules

Set type: small molecule perturbation
Association: gene-small molecule associations by differential expression of gene following small molecule perturbation
Measurement: gene expression by L1000 assay

Increased expression (127):
- 1060P11.3
- ABAT (4-aminobutyrate aminotransferase)
- ACAA1 (acetyl-CoA acyltransferase 1)
- ACOT7 (acyl-CoA thioesterase 7)
- AEBP1 (AE binding protein 1)
- ALDOC (aldolase, fructose-bisphosphate C)
- ATF3 (activating transcription factor 3)
- BRD2 (bromodomain containing 2)
- CAP1 (cyclase associated actin cytoskeleton regulatory protein 1)
- CDH1 (cadherin 1)
- CDKN1C (cyclin dependent kinase inhibitor 1C)
- CFAP20 (cilia and flagella associated protein 20)
- CHCHD7 (coiled-coil-helix-coiled-coil-helix domain containing 7)
- CHEK2 (checkpoint kinase 2)
- COL10A1 (collagen type X alpha 1 chain)
- COMP (cartilage oligomeric matrix protein)
- CTH (cystathionine gamma-lyase)
- CYB5R1 (cytochrome b5 reductase 1)
- CYLD (CYLD lysine 63 deubiquitinase)
- DHRS2 (dehydrogenase/reductase 2)
- DNAJB2 (DnaJ heat shock protein family (Hsp40) member B2)
- DNAJC6 (DnaJ heat shock protein family (Hsp40) member C6)
- EFNB2 (ephrin B2)
- EGR1 (early growth response 1)
- EIF5B (eukaryotic translation initiation factor 5B)
- EPB41L2 (erythrocyte membrane protein band 4.1 like 2)
- FABP1 (fatty acid binding protein 1)
- FOS (Fos proto-oncogene, AP-1 transcription factor subunit)
- FOSB (FosB proto-oncogene, AP-1 transcription factor subunit)
- FOXO3 (forkhead box O3)
- FUCA1 (alpha-L-fucosidase 1)
- GADD45B (growth arrest and DNA damage inducible beta)
- GALNT3 (polypeptide N-acetylgalactosaminyltransferase 3)
- GATA6 (GATA binding protein 6)
- GFUS (GDP-L-fucose synthase)
- GOLGA8A (golgin A8 family member A)
- H1-2 (H1.2 linker histone, cluster member)
- H2AC6 (H2A clustered histone 6)
- H2BC5 (H2B clustered histone 5)
- H3-3B (H3.3 histone B)
- H4C8 (H4 clustered histone 8)
- HES1 (hes family bHLH transcription factor 1)
- HS3ST2 (heparan sulfate-glucosamine 3-sulfotransferase 2)
- ICAM3 (intercellular adhesion molecule 3)
- IDI1 (isopentenyl-diphosphate delta isomerase 1)
- IER2 (immediate early response 2)
- IFI27 (interferon alpha inducible protein 27)
- IFIT1 (interferon induced protein with tetratricopeptide repeats 1)
- IGFBP5 (insulin like growth factor binding protein 5)
- INPP5F (inositol polyphosphate-5-phosphatase F)
- ISG15 (ISG15 ubiquitin like modifier)
- ITM2C (integral membrane protein 2C)
- JUN (Jun proto-oncogene, AP-1 transcription factor subunit)
- KCTD5 (potassium channel tetramerization domain containing 5)
- KDM3A (lysine demethylase 3A)
- KDM5A (lysine demethylase 5A)
- KDM5B (lysine demethylase 5B)
- KLF6 (KLF transcription factor 6)
- KRT20 (keratin 20)
- LIMA1 (LIM domain and actin binding 1)
- LPIN1 (lipin 1)
- MAGEB2 (MAGE family member B2)
- MAN1A1 (mannosidase alpha class 1A member 1)
- MAP1LC3B (microtubule associated protein 1 light chain 3 beta)
- MAPT (microtubule associated protein tau)
- MCOLN1 (mucolipin TRP cation channel 1)
- MEG3 (maternally expressed 3)
- MICAL1 (microtubule associated monooxygenase, calponin and LIM domain containing 1)
- MPC1 (mitochondrial pyruvate carrier 1)
- MYB (MYB proto-oncogene, transcription factor)
- NANS (N-acetylneuraminate synthase)
- NCAM1 (neural cell adhesion molecule 1)
- NDRG1 (N-myc downstream regulated 1)
- NEDD4L (NEDD4 like E3 ubiquitin protein ligase)
- NOSIP (nitric oxide synthase interacting protein)
- NPRL2 (NPR2 like, GATOR1 complex subunit)
- NR4A1 (nuclear receptor subfamily 4 group A member 1)
- NR4A2 (nuclear receptor subfamily 4 group A member 2)
- NXF1 (nuclear RNA export factor 1)
- OGA (O-GlcNAcase)
- PDPK1 (3-phosphoinositide dependent protein kinase 1)
- PER1 (period circadian regulator 1)
- PHKG2 (phosphorylase kinase catalytic subunit gamma 2)
- PHLDA2 (pleckstrin homology like domain family A member 2)
- PLA2G15 (phospholipase A2 group XV)
- POLB (DNA polymerase beta)
- PPP1R15A (protein phosphatase 1 regulatory subunit 15A)
- PRDX2 (peroxiredoxin 2)
- PURA (purine rich element binding protein A)
- RAD9A (RAD9 checkpoint clamp component A)
- RASSF1 (Ras association domain family member 1)
- RGS16 (regulator of G protein signaling 16)
- RHOB (ras homolog family member B)
- RIOK3 (RIO kinase 3)
- RMC1 (regulator of MON1-CCZ1)
- RRP12 (ribosomal RNA processing 12 homolog)
- SATB2 (SATB homeobox 2)
- SEPTIN6 (septin 6)
- SFRP4 (secreted frizzled related protein 4)
- SH3YL1 (SH3 and SYLF domain containing 1)
- SLC1A4 (solute carrier family 1 member 4)
- SLC26A3 (solute carrier family 26 member 3)
- SMARCA2 (SWI/SNF related BAF chromatin remodeling complex subunit ATPase 2)
- SMC1A (structural maintenance of chromosomes 1A)
- SMYD3 (SET and MYND domain containing 3)
- SNAP25 (synaptosome associated protein 25)
- SRSF7 (serine and arginine rich splicing factor 7)
- STAT1 (signal transducer and activator of transcription 1)
- STXBP1 (syntaxin binding protein 1)
- SULF1 (sulfatase 1)
- TENT5A (terminal nucleotidyltransferase 5A)
- TEX10 (testis expressed 10)
- THBS2 (thrombospondin 2)
- TIMP3 (TIMP metallopeptidase inhibitor 3)
- TKTL1 (transketolase like 1)
- TNFAIP3 (TNF alpha induced protein 3)
- TOMM34 (translocase of outer mitochondrial membrane 34)
- TOX (thymocyte selection associated high mobility group box)
- TSC22D3 (TSC22 domain family member 3)
- TUBB2A (tubulin beta 2A class IIa)
- TUFT1 (tuftelin 1)
- TXNIP (thioredoxin interacting protein)
- TXNL4B (thioredoxin like 4B)
- WIPF2 (WAS/WASL interacting protein family member 2)
- WIPI1 (WD repeat domain, phosphoinositide interacting 1)
- ZBTB18 (zinc finger and BTB domain containing 18)
- ZNF331 (zinc finger protein 331)

Decreased expression (156):
ACOT9, AKR1C1, AKR1C2, AKR1C3, ALDH1A1, ALDH1A2, ALDH3A1, ANP32A, ANXA1, APOBEC3A, B3GNT1, BEX1, BID, CA12, CADPS2, CAMKK2, CAPNS1, CD93, CDC42EP4, CNPY2, COA3, COL4A6, CRIM1, CST3, CTSL,
CXCL5, DEFB1, DKK1, EIF5A, EMP3, FGB, FSTL1, FXYD2, G0S2, GABRP, GAS2, GBE1, GCLM, GDF15, GNG11, GNLY, GPX2, GSPT2, GSTO1, GTPBP8, GULP1, HBB, HDDC2, HMOX1, HPRT1,
HSPA8, ID1, ID4, IFITM2, IGFBP4, IGFBP6, IMPA2, IPO5, JPT2, KEAP1, KRT13, KRT14, KRT15, KRT5, KRT6B, KRT81, KYNU, LAMB1, LAMC1, LMNB1, LPAR1, LPAR6, LY6D, LYZ, MAPK6,
MARCKSL1, METTL9, MGST2, MLPH, MMP7, MREG, MRPL34, MYC, NBN, NETO2, NKG7, NPY1R, NRCAM, NRIP1, NRP1, NTS, PCBD1, PCLAF, PDGFD, PDLIM4, PDZK1IP1, PGD, PIR, PLBD1, POLE2,
POP4, PRDX3, PRDX4, PRF1, PRSS23, RAB13, RBP1, RCN1, RIN2, S100A12, S100A8, S100A9, SERPINA1, SERPINB1, SERPINB3, SERPINB9, SFN, SLC3A1, SLC7A11, SLC7A7, SMAD3, SOD2, SPON2, SPP1, SRC,
SUV39H1, SYPL1, TBC1D9, TBL1X, TBL1XR1, TFPI, TFPI2, TGFBI, TGM2, TLE5, TM4SF1, TMEM97, TMX1, TNFAIP2, TNS3, TP53I3, TPM1, TRD, TRDV3, TRIM16, TSKU, TSPAN3, TUBB, TUBB6, TUSC3,
UCHL1, UQCRC2, UQCRFS1, URI1, YWHAE, ZFP36L1
